# ALCAM

Organism: Homo sapiens
Source: Harmonizome dataset LINCS L1000 CMAP CRISPR Knockout Consensus Signatures
Set type: gene perturbation
Association: gene-gene associations by differential expression of gene A following perturbation of gene B
Measurement: gene expression by L1000 assay

activated leukocyte cell adhesion molecule. This gene encodes activated leukocyte cell adhesion molecule (ALCAM), also known as CD166 (cluster of differentiation 166), which is a member of a subfamily of immunoglobulin receptors with five immunoglobulin-like domains (VVC2C2C2) in the extracellular domain. This protein binds to T-cell differentiation antigene CD6, and is implicated in the processes of cell adhesion and migration. Multiple alternatively spliced transcript variants encoding different isoforms have been found. [provided by RefSeq, Aug 2011] (NCBI Entrez Gene Database, 214)

Increased expression (249):
TMEM158, BCHE, XIC, MSMB, PRAME, RAD23B, LEF1, EPS8, FGG, ESR1, ACP3, CCL5, HS2ST1, STEAP1, TNC, GREB1, SERPINA1, SPON2, ARNT2, MAGEA3, NOTCH2, QPCT, ETNK1, CTSH, KLK3,
CCDC47, ADAM9, TM7SF2, NRGN, CHST2, SMC1A, MSLN, NPM3, TBC1D9, DCT, KLK2, OGFOD3, HOXC6, DEGS1, WFDC2, CYP1B1, GANAB, POU2AF1, KCNN2, SLC19A2, COL6A2, KRT15, NTS, PCP4, SERPINF1,
AHNAK, RDH11, F12, HLA-DOB, CYP2E1, SPTSSA, APMAP, FAM3C, IGFBP1, NME3, F5, ARG2, C1orf115, VCAN, TFF1, TGFB1I1, P4HB, CLGN, SGK1, PLAAT4, DGKZ, MYBL1, CROCCP2, ITIH3, HOXB2,
ABCC4, EFHD2, USP3, TWF1, FKBP4, FOLH1B, WT1, CD40, TMEM134, RNH1, ALB, DCPH1, PTGER3, PIEZO1, KDM6A, BAZ1A, EDRF1, HOMER2, ITGAE, CHP1, SFRP1, NKX3-1, GABBR1, LSM5, COPS7A,
APOC1, CCR2, LPAR6, TM4SF4, AZF1, AKT1, EMX2, TSPYL2, PLCB1, PRP4K, GPNMB, CNIH1, CD200, EFNA4, DNAJA3, CDC7, NUDT11, CR2, TACSTD2, DPYD, NID1, GATA2, HIRA, CXCL9, TXNL4B,
LSR, LTBP2, ECT2, BAD, PLAAT1, LOXL1, SNAP23, MAGEA12, PASK, ZNF467, WASF1, CSGALNACT1, APOB, GREM1, PLXNC1, SLCO1B1, EMP3, PHB2, BASP1, TESC, PDGFC, ELK3, CCL19, SLC27A5, IGFBP2,
FGB, OPN3, THAP12, DCXR, CLEC11A, CD7, LIMS1, GULP1, RGS10, FAAH, CD27, PRKAR1A, VAMP1, HPN, LRP4, OSBPL8, ACAP2, DEFA5, BRD2, SPOCK1, STAG3, CSK, OTUD3, CDK13, MAN1A2,
KLRB1, SMURF2, NETO2, MLPH, MINPP1, NKG7, ORC1, FOXA1, NPTN, NT5E, CPOX, CHSY1, TMX4, SIAH2, CRYM, ZFP36L1, CYP2C8, OSBPL10, SLC23A2, DDX3X, CD38, SLC39A14, PMEL, IRS1, SEC23A,
EML3, RPS17, NPY1R, SAXO6, PLA1A, TIMP1, ATP13A3, ADCY1, SERPINE2, PACSIN3, ELOVL2, SIDT2, MMP11, FBXL14, MAPKAPK2, SHROOM2, TBL1X, MGAT2, RIPK4, HOXA10, TSPAN9, ZBTB18, NEK2, TBC1D9B, CTSB,
CLDN1, NHS, GLYR1, SEMA4A, AFM, ODC1, S100A4, TRMT13, ERBIN, PLOD2, TLN1, ARHGAP6, TMX1, SERINC5, FHIT, GSTA1, BSCL2, CIAO3, PAK1, PSCA, LECT2, ANTKMT, FASN, FABP6

Decreased expression (250):
MAP7 IFITM1 IFI27 LCP1 CRYAB SELENOP IFIT1 IFI44L EIF1AY NEBL KDM5D ATF3 RPS4Y1 CXCL14 RHOBTB3 TUBB2B IFI6 NFATC3 CTSZ AUTS2 NRCAM FAR2 FAM107A KLF6 ISG15
ATP1A2 ACKR3 TNNC1 CEACAM6 AOC1 SRC ANK2 ACTA2 ELN TPM4 EFHD1 PTHLH CASP2 ASS1 IFIT3 ATP9A CD59 ANXA3 FABP7 RBM34 MX1 SSBP2 FABP4 LRRN3 TENT5A
RNASE1 S100P TSPAN8 SH3BGR C1QA HSPA8 SLN IFITM2 PNMA2 AURKB AK1 CLC FABP5 SPIN1 S100A2 CHGB QPRT ATP10B CH25H SIRT3 FBLN5 OAS1 PADI2 CAPRIN1 RSAD2
SOWAHC ABLIM1 NPR3 LIMCH1 AGT PAX6 DAB2 HSPB8 ANOS1 RRAGD GPM6B TUBA4A CDA HSP90AA1 RCAN2 CNTN1 SLC26A3 ALOX5AP NTRK2 IL17RB BMP2 AQP1 ELL2 HMGCS2 TPD52
ZNF423 EGR2 SOX9 NPIPB3 CLU AK4 GPX3 FOXC1 ZIC1 SLC27A2 ACTA1 KRT20 ID4 AKR1C3 DDX3Y IFITM3 ESRP1 SLC26A2 VWF HACD3 STC2 CCN2 OPTN SERPINB1 VSIG4
IL13RA2 LAPTM5 NR1D2 KLF9 PSMD10 MCL1 MMP10 LPAR1 ADM C1QB MAB21L2 GPRC5A TUBB2A PDLIM1 GUSBP3 IFI35 CFD ACTB STAC TUBB3 PBX3 SRPX2 CHEK1 GPM6A ATP8B1
THBS4 TMEM47 EPS8L2 SPATS2L HMBOX1 SYNPO TTN HSPA5 FMO2 BHLHE41 PLA2G2A ZNF652 OSBPL1A KLF7 CGA CA4 TMEM176A IFI44 BIN1 PDZD2 NDRG4 STMN2 FAM30A ANGPT1 EXOC5
MGLL PALLD MFAP2 COG7 HSPD1 NRIP3 LAMP3 TM4SF1 DDR2 SLC18A1 TMEM176B CALB1 TUBB4B ITM2A ZNF665 OAS2 IFRD2 MEN1 FGFBP1 KHDRBS3 AKR1C2 SET CD69 EFEMP1 TPBG
FSTL1 SPOCK2 TOX CEACAM5 BDH2 DLK1 PIP5K1B PRDX2 OASL HOPX SEMA3A RBBP4 BHLHE40 ICA1 PPIC FERMT1 MYBPC1 CADM1 SPINK2 CSE1L LPIN1 MN1 DOK5 MFAP4 HERC5
SPRY2 EPB41L4B LTBP1 GRK5 PDE4DIP PMP2 SEL1L3 NDRG1 HTRA1 CD34 KRT23 ERAP2 SLC1A3 CHAC1 OPHN1 YIPF5 ACAA2 LEFTY1 EGR1 CHMP1B GSTT1 MECOM MYL1 WARS1 SCD

Link: https://ncbi.nlm.nih.gov/gene/214
